BRD-A24228527_ofloxacin_PC3_24.0_h_10.0_um
Homo sapiens, Harmonizome dataset LINCS L1000 CMAP Signatures of Differentially Expressed Genes for Small Molecules

Set type: small molecule perturbation
Association: gene-small molecule associations by differential expression of gene following small molecule perturbation
Measurement: gene expression by L1000 assay

Increased expression (12):
TGM2 RAB2A PENK ERAP2 DAPK1 COBL PDLIM5 1060P11.3 AGT H2BC8 AFF1 PGC

Decreased expression (27):
AMIGO2, ARHGAP29, ASS1, BCAM, CD24, CEP57, CXCL10, DNMT3A, EDN1, GJA1, HLA-DQA1, LY96, MN1, PAPSS2, PDZD2, PEG10, PFKFB3, PLEKHM1, PRKCI, RAD51AP1, SAMD4A, SLC38A1, SNX7, TENT4A, TFAP2A,
TNS3, ZNF395
